Organism: Homo sapiens
Source: Enrichr library LINCS L1000 Chem Pert
Set type: genes differentially expressed after treatment with a drug or compound
Resource: https://clue.io/

Up-regulated or higher (83):
- LSS (lanosterol synthase)
- RFX5 (regulatory factor X5)
- TRIM22 (tripartite motif containing 22)
- PPL (periplakin)
- S100A4 (S100 calcium binding protein A4)
- MUC1 (mucin 1, cell surface associated)
- FDFT1 (farnesyl-diphosphate farnesyltransferase 1)
- AACS (acetoacetyl-CoA synthetase)
- PDGFRL (platelet derived growth factor receptor like)
- IFIT1 (interferon induced protein with tetratricopeptide repeats 1)
- DENND2D (DENN domain containing 2D)
- HMGCS1 (3-hydroxy-3-methylglutaryl-CoA synthase 1)
- CPE (carboxypeptidase E)
- CFD (complement factor D)
- GATA3 (GATA binding protein 3)
- CDH1 (cadherin 1)
- COL3A1 (collagen type III alpha 1 chain)
- EGFL6 (EGF like domain multiple 6)
- PRR15L (proline rich 15 like)
- ISG15 (ISG15 ubiquitin like modifier)
- RAB11FIP1 (RAB11 family interacting protein 1)
- MXRA5 (matrix remodeling associated 5)
- FADS2 (fatty acid desaturase 2)
- TMPRSS3 (transmembrane serine protease 3)
- TMEM135 (transmembrane protein 135)
- SC5D (sterol-C5-desaturase)
- CARMIL1 (capping protein regulator and myosin 1 linker 1)
- DCN (decorin)
- COBL (cordon-bleu WH2 repeat protein)
- TRIM29 (tripartite motif containing 29)
- CYP51A1 (cytochrome P450 family 51 subfamily A member 1)
- NUPR1 (nuclear protein 1, transcriptional regulator)
- LDLR (low density lipoprotein receptor)
- MAGEA3 (MAGE family member A3)
- C1S (complement C1s)
- SPTSSA (serine palmitoyltransferase small subunit A)
- DPT (dermatopontin)
- KRT8 (keratin 8)
- IDI1 (isopentenyl-diphosphate delta isomerase 1)
- CLDN7 (claudin 7)
- TSC22D3 (TSC22 domain family member 3)
- MX1 (MX dynamin like GTPase 1)
- FADS1 (fatty acid desaturase 1)
- ACAT2 (acetyl-CoA acetyltransferase 2)
- RPS4Y1 (ribosomal protein S4 Y-linked 1)
- ASS1 (argininosuccinate synthase 1)
- CYP4B1 (cytochrome P450 family 4 subfamily B member 1)
- MAGEA6 (MAGE family member A6)
- TUBA1A (tubulin alpha 1a)
- ST14 (ST14 transmembrane serine protease matriptase)
- LGALS3BP (galectin 3 binding protein)
- MUC16 (mucin 16, cell surface associated)
- CD3D (CD3 delta subunit of T-cell receptor complex)
- KRT13 (keratin 13)
- KRT7 (keratin 7)
- BID (BH3 interacting domain death agonist)
- GABRP (gamma-aminobutyric acid type A receptor subunit pi)
- CXCR4 (C-X-C motif chemokine receptor 4)
- EPHA3 (EPH receptor A3)
- GSTM3 (glutathione S-transferase mu 3)
- WASF1 (WASP family member 1)
- KRT19 (keratin 19)
- H2AC6 (H2A clustered histone 6)
- VPS51 (VPS51 subunit of GARP complex)
- HSPB8 (heat shock protein family B (small) member 8)
- ANKRD10 (ankyrin repeat domain 10)
- SCGB1A1 (secretoglobin family 1A member 1)
- GAS1 (growth arrest specific 1)
- RAB25 (RAB25, member RAS oncogene family)
- MATN2 (matrilin 2)
- FNBP1L (formin binding protein 1 like)
- PTGDS (prostaglandin D2 synthase)
- KRT15 (keratin 15)
- HOXC6 (homeobox C6)
- MSMO1 (methylsterol monooxygenase 1)
- AQP3 (aquaporin 3 (Gill blood group))
- SERPINF1 (serpin family F member 1)
- DHCR24 (24-dehydrocholesterol reductase)
- EAPP (E2F associated phosphoprotein)
- CAPN1 (calpain 1)
- GPNMB (glycoprotein nmb)
- MYO5C (myosin VC)
- CLDN3 (claudin 3)

Down-regulated or lower (66):
ALDH1A3 ANXA5 AREG BMP2 CA12 CAST CCND2 CDA CFI CHST2 DICER1 DKK1 DUSP5 DUSP6 ECI2 EGFR EGR1 ELK3 EMP3 ENPP1 EREG F3 FKBP11 FN1 FOSL1
GEM GLIPR1 GRB10 HAT1 HBEGF HMGA2 ID1 IGKC IGKV4-1 IL13RA2 IL1B INHBA ITPR1 JCHAIN LAMC2 MAP4K4 MET MT1F MTSS1 MYO10 NPY NRIP1 NT5E PDLIM5 PHLDA1
PLAUR PLEK2 PTHLH RAC2 SDC4 SERPINB2 SERPINE1 SERPINE2 SLC20A1 SPRY2 TFPI2 TGFB1 TGFBI TMEM158 UAP1 VEGFC

Gene list: LJP005 MCF10A 24H-SB590885-10
